Gene set: BRD-K18595892_1-{[2-(4-chlorophenyl)-5-methyl-1,3-oxazol-4-yl]methyl}-N-[2-(dipropylamino)ethyl]piperidine-4-carboxamide_A375_24.0_h_10.0_um
Species: Homo sapiens
Database: Harmonizome dataset LINCS L1000 CMAP Signatures of Differentially Expressed Genes for Small Molecules
Set type: small molecule perturbation
Association: gene-small molecule associations by differential expression of gene following small molecule perturbation
Measurement: gene expression by L1000 assay

Increased expression (84):
HMGCR IDH1 MVP SREBF2 HMOX1 LGALS3 WIPI1 LDLR ACAT2 LIPA PAM APP CTSK MSMO1 MAGEA6 CD46 RDH11 AHNAK2 QPRT CLIC3 SNCA PNPLA3 TFRC GULP1 ROBO1
PHYH FADS1 ACSL3 SCG5 ERG28 SCD DHCR7 SQSTM1 TUG1 PEG10 LSS CYP51A1 SLC2A6 MMP11 IDI1 FASN MVD C3 GNPDA1 APBB2 NSDHL FN1 INSIG1 PDGFC NEAT1
SC5D FDPS MVK TUBA1A RRAGD G6PD IGF2BP3 TM7SF2 HSD17B7 ALDOC NEU1 LPIN1 FADS2 SQLE DBI MAGEA1 SCARB1 DHCR24 EBP 1060P11.3 FST HMGCS1 SLC19A2 MAGEA3 FDFT1
BZW2 SFXN3 NOTCH2NLA ZBED2 NQO1 MAGEA12 TUBA4A HOPX ELOVL6

Decreased expression (28):
- BOP1 (BOP1 ribosomal biogenesis factor)
- MATN2 (matrilin 2)
- HOXB7 (homeobox B7)
- SRGN (serglycin)
- MARCKS (myristoylated alanine rich protein kinase C substrate)
- CYC1 (cytochrome c1)
- CSGALNACT1 (chondroitin sulfate N-acetylgalactosaminyltransferase 1)
- SRP72 (signal recognition particle 72)
- AQP3 (aquaporin 3 (Gill blood group))
- HBB (hemoglobin subunit beta)
- CA2 (carbonic anhydrase 2)
- ANXA1 (annexin A1)
- MPPED2 (metallophosphoesterase domain containing 2)
- CEACAM1 (CEA cell adhesion molecule 1)
- COL3A1 (collagen type III alpha 1 chain)
- PLA2G2A (phospholipase A2 group IIA)
- FGF2 (fibroblast growth factor 2)
- KRT17 (keratin 17)
- ASRGL1 (asparaginase and isoaspartyl peptidase 1)
- RCAN1 (regulator of calcineurin 1)
- PLAGL1 (PLAG1 like zinc finger 1)
- PGAM1 (phosphoglycerate mutase 1)
- CD99 (CD99 molecule (Xg blood group))
- ELANE (elastase, neutrophil expressed)
- CSTA (cystatin A)
- ID3 (inhibitor of DNA binding 3)
- MSH6 (mutS homolog 6)
- E2F2 (E2F transcription factor 2)
